Organism: Homo sapiens
Source: Enrichr library LINCS L1000 Chem Pert
Set type: genes differentially expressed after treatment with a drug or compound
Resource: https://clue.io/

Up-regulated or higher (15):
- DMAC2 (distal membrane arm assembly component 2)
- ZNF473 (zinc finger protein 473)
- IFRD1 (interferon related developmental regulator 1)
- NPAS2 (neuronal PAS domain protein 2)
- TOX4 (TOX high mobility group box family member 4)
- GNAT1 (G protein subunit alpha transducin 1)
- ZWILCH (zwilch kinetochore protein)
- CPOX (coproporphyrinogen oxidase)
- GABBR2 (gamma-aminobutyric acid type B receptor subunit 2)
- NRG1 (neuregulin 1)
- TAF6 (TATA-box binding protein associated factor 6)
- BNIP3 (BCL2 interacting protein 3)
- HUNK (hormonally up-regulated Neu-associated kinase)
- ADGRE3 (adhesion G protein-coupled receptor E3)
- HSPG2 (heparan sulfate proteoglycan 2)

Down-regulated or lower (13):
COX7C WASHC3 ALDH6A1 LINC00588 ARID5B CCDC144A ATP5PO PLS1 PAK4 CACNA2D2 MIF ARPC2 ACTB

Gene set: CPC007 VCAP 6H-BRD-K45031696-10.0
